# Bisoprolol (hemifumarate)_HT-29

Organism: Homo sapiens
Source: Harmonizome dataset Tahoe Therapeutics Tahoe 100M Perturbation Atlas
Set type: drug perturbation
Association: gene-drug perturbation associations by differential expression of gene following drug perturbation
Measurement: gene expression by RNA-seq

Bisoprolol (hemifumarate) perturbation in HT-29 cell line (Tahoe Therapeutics)

Increased expression (100):
SLC12A2 ATP1B1 SAMD12 AHNAK FRY TMEM123 CYP3A5 FNDC3B ASPH AGAP1 PTK2 SNTB1 KRT20 SLC45A4 EEF1A1 GMDS NECTIN2 ITPKC NDRG1 PLOD2 KRT18 ARHGAP32 PRELID2 MYH14 EZR
MMP7 ARHGEF28 CCNY CCSER1 USP54 ACACA CTNNA1 NIBAN2 DIAPH2 SEMA4B ZMYND8 LRBA GNPDA1 ACTN4 PAPSS2 PCED1B MYH9 GNGT1 TBL1XR1 TRAPPC9 DNM2 STK24 TRPS1 SLC2A1 TMEM45B
TMTC2 FAT1 B4GALT5 MAML3 MECOM TANC1 CAMK2D KLF3 RHPN2 PLEC ITGB4 MGAT5 NAALADL2 TM9SF3 PICALM CD2AP PARP4 PDS5B ITGA1 MAL2 BCAS1 ACSL3 ARHGAP26 CA12 TM4SF4
ZNF292 APOL1 SORL1 RPN1 TPM3 HDLBP PGK1 ITGA6 USP12 GSE1 MEIS2 MUC13 ARFGEF3 ABCG1 ZBTB20 ETV6 NCOA2 ZFAND3 DGKH CTTNBP2NL CEACAM1 CREB3L1 TNS1 PRKCA USP3

Decreased expression (100):
- FTL (ferritin light chain)
- RPLP1 (ribosomal protein lateral stalk subunit P1)
- TMSB10 (thymosin beta 10)
- RPL23 (ribosomal protein L23)
- RPS6 (ribosomal protein S6)
- GAPDH (glyceraldehyde-3-phosphate dehydrogenase)
- RPS19 (ribosomal protein S19)
- RPS3 (ribosomal protein S3)
- RPS8 (ribosomal protein S8)
- FTH1 (ferritin heavy chain 1)
- HSP90B1 (heat shock protein 90 beta family member 1)
- RPL34 (ribosomal protein L34)
- RPL9 (ribosomal protein L9)
- PTMA (prothymosin alpha)
- RPL37A (ribosomal protein L37a)
- PABPC1 (poly(A) binding protein cytoplasmic 1)
- RPL11 (ribosomal protein L11)
- RPL12 (ribosomal protein L12)
- RPL35A (ribosomal protein L35a)
- RPS12 (ribosomal protein S12)
- RPL5 (ribosomal protein L5)
- RPL31 (ribosomal protein L31)
- EIF1 (eukaryotic translation initiation factor 1)
- RPS17 (ribosomal protein S17)
- RPL26 (ribosomal protein L26)
- RPL37 (ribosomal protein L37)
- RPL19 (ribosomal protein L19)
- RPL18 (ribosomal protein L18)
- B2M (beta-2-microglobulin)
- RPS27 (ribosomal protein S27)
- RPL13A (ribosomal protein L13a)
- PPDPF (pancreatic progenitor cell differentiation and proliferation factor)
- S100P (S100 calcium binding protein P)
- RPLP2 (ribosomal protein lateral stalk subunit P2)
- TXNRD1 (thioredoxin reductase 1)
- RPL30 (ribosomal protein L30)
- RPL36 (ribosomal protein L36)
- RPL7 (ribosomal protein L7)
- RPS14 (ribosomal protein S14)
- RPS11 (ribosomal protein S11)
- RPS13 (ribosomal protein S13)
- RACK1 (receptor for activated C kinase 1)
- GCLC (glutamate-cysteine ligase catalytic subunit)
- RPL17-C18orf32 (RPL17-C18orf32 readthrough)
- RPS5 (ribosomal protein S5)
- EGR1 (early growth response 1)
- RPS21 (ribosomal protein S21)
- RPS27A (ribosomal protein S27a)
- ACTG1 (actin gamma 1)
- FOSB (FosB proto-oncogene, AP-1 transcription factor subunit)
- TJP1 (tight junction protein 1)
- RPS16 (ribosomal protein S16)
- EIF2S2 (eukaryotic translation initiation factor 2 subunit beta)
- AREG (amphiregulin)
- CLDN4 (claudin 4)
- RPL28 (ribosomal protein L28)
- EEF1G (eukaryotic translation elongation factor 1 gamma)
- RPL27 (ribosomal protein L27)
- HMGA1 (high mobility group AT-hook 1)
- RPL35 (ribosomal protein L35)
- TNFRSF21 (TNF receptor superfamily member 21)
- GARS1 (glycyl-tRNA synthetase 1)
- SLC25A5 (solute carrier family 25 member 5)
- TAF1D (TATA-box binding protein associated factor, RNA polymerase I subunit D)
- ARL6IP1 (ARL6 interacting reticulophagy regulator 1)
- YBX3 (Y-box binding protein 3)
- PRRC2C (proline rich coiled-coil 2C)
- TPI1 (triosephosphate isomerase 1)
- S100A6 (S100 calcium binding protein A6)
- ATP5F1E (ATP synthase F1 subunit epsilon)
- ANKRD12 (ankyrin repeat domain 12)
- POMP (proteasome maturation protein)
- KLF6 (KLF transcription factor 6)
- UQCRB (ubiquinol-cytochrome c reductase binding protein)
- RPL32 (ribosomal protein L32)
- RBM39 (RNA binding motif protein 39)
- PSMA7 (proteasome 20S subunit alpha 7)
- UBE2B (ubiquitin conjugating enzyme E2 B)
- MYL12A (myosin light chain 12A)
- NAP1L1 (nucleosome assembly protein 1 like 1)
- HSPA5 (heat shock protein family A (Hsp70) member 5)
- NACA (nascent polypeptide associated complex subunit alpha)
- CNRIP1 (cannabinoid receptor interacting protein 1)
- MYL12B (myosin light chain 12B)
- YBX1 (Y-box binding protein 1)
- RPS4X (ribosomal protein S4 X-linked)
- MYO1E (myosin IE)
- LOC112694756 (uncharaterized LOC112694756)
- TAX1BP1 (Tax1 binding protein 1)
- RPS29 (ribosomal protein S29)
- HLA-A (major histocompatibility complex, class I, A)
- ATF4 (activating transcription factor 4)
- GPRC5A (G protein-coupled receptor class C group 5 member A)
- HSP90AA1 (heat shock protein 90 alpha family class A member 1)
- LUC7L3 (LUC7 like 3 pre-mRNA splicing factor)
- RPL21 (ribosomal protein L21)
- RPS2 (ribosomal protein S2)
- RPS23 (ribosomal protein S23)
- RPLP0 (ribosomal protein lateral stalk subunit P0)
- EIF5B (eukaryotic translation initiation factor 5B)
